Organism: Homo sapiens
Source: Enrichr library LINCS L1000 Chem Pert
Set type: genes differentially expressed after treatment with a drug or compound
Resource: https://clue.io/

Up-regulated or higher (49):
- ABR (ABR activator of RhoGEF and GTPase)
- ADRB3 (adrenoceptor beta 3)
- ANKRD36BP2 (ankyrin repeat domain 36B pseudogene 2)
- ARHGAP35 (Rho GTPase activating protein 35)
- ARIH1 (ariadne RBR E3 ubiquitin protein ligase 1)
- ARRB2 (arrestin beta 2)
- ATG4B (autophagy related 4B cysteine peptidase)
- AURKA (aurora kinase A)
- BSPRY (B-box and SPRY domain containing)
- BUB1 (BUB1 mitotic checkpoint serine/threonine kinase)
- C1orf35 (chromosome 1 open reading frame 35)
- C5 (complement C5)
- CBLB (Cbl proto-oncogene B)
- CD80 (CD80 molecule)
- CENPC (centromere protein C)
- CETN2 (centrin 2)
- CHAF1B (chromatin assembly factor 1 subunit B)
- CNGB3 (cyclic nucleotide gated channel subunit beta 3)
- CORO1A (coronin 1A)
- CYP51A1 (cytochrome P450 family 51 subfamily A member 1)
- DHRS2 (dehydrogenase/reductase 2)
- DICER1 (dicer 1, ribonuclease III)
- DMWD (DM1 locus, WD repeat containing)
- DPYD (dihydropyrimidine dehydrogenase)
- EML3 (EMAP like 3)
- EPOR (erythropoietin receptor)
- ERG (ETS transcription factor ERG)
- FNBP1 (formin binding protein 1)
- HCG4B (HLA complex group 4B)
- HLF (HLF transcription factor, PAR bZIP family member)
- HSP90B1 (heat shock protein 90 beta family member 1)
- HSPH1 (heat shock protein family H (Hsp110) member 1)
- IGHM (immunoglobulin heavy constant mu)
- KCTD5 (potassium channel tetramerization domain containing 5)
- KLHL21 (kelch like family member 21)
- MELK (maternal embryonic leucine zipper kinase)
- MSRA (methionine sulfoxide reductase A)
- NOP14-AS1 (NOP14 antisense RNA 1)
- NREP (neuronal regeneration related protein)
- NUSAP1 (nucleolar and spindle associated protein 1)
- PHGDH (phosphoglycerate dehydrogenase)
- POLG2 (DNA polymerase gamma 2, accessory subunit)
- PRB1 (proline rich protein BstNI subfamily 1)
- RNH1 (ribonuclease/angiogenin inhibitor 1)
- SLC14A2 (solute carrier family 14 member 2)
- SSBP2 (single stranded DNA binding protein 2)
- STIMATE (STIM activating enhancer)
- UBE3B (ubiquitin protein ligase E3B)
- ZNF586 (zinc finger protein 586)

Down-regulated or lower (52):
- ABHD6 (abhydrolase domain containing 6, acylglycerol lipase)
- ADCY9 (adenylate cyclase 9)
- ADRA1A (adrenoceptor alpha 1A)
- AGL (amylo-alpha-1,6-glucosidase and 4-alpha-glucanotransferase)
- AMDHD2 (amidohydrolase domain containing 2)
- BMAL1 (basic helix-loop-helix ARNT like 1)
- CALM1 (calmodulin 1)
- CARD10 (caspase recruitment domain family member 10)
- CARMIL1 (capping protein regulator and myosin 1 linker 1)
- CCL5 (C-C motif chemokine ligand 5)
- CCND2 (cyclin D2)
- CD164 (CD164 molecule)
- CEBPZ (CCAAT enhancer binding protein zeta)
- CHN2 (chimerin 2)
- CLN3 (CLN3 lysosomal/endosomal transmembrane protein, battenin)
- CTRB2 (chymotrypsinogen B2)
- DCAF6 (DDB1 and CUL4 associated factor 6)
- DDX27 (DEAD-box helicase 27)
- DKFZP434A062 (uncharacterized LOC26102)
- DPY19L2P2 (DPY19L2 pseudogene 2)
- DUSP7 (dual specificity phosphatase 7)
- EP300 (EP300 lysine acetyltransferase)
- EPHA3 (EPH receptor A3)
- ESYT1 (extended synaptotagmin 1)
- ETF1 (eukaryotic translation termination factor 1)
- ETS1 (ETS proto-oncogene 1, transcription factor)
- FPGS (folylpolyglutamate synthase)
- GATA1 (GATA binding protein 1)
- HAUS7 (HAUS augmin like complex subunit 7)
- HESX1 (HESX homeobox 1)
- HSPG2 (heparan sulfate proteoglycan 2)
- HUS1 (HUS1 checkpoint clamp component)
- IDH2 (isocitrate dehydrogenase (NADP(+)) 2)
- IFT122 (intraflagellar transport 122)
- IGF1R (insulin like growth factor 1 receptor)
- IL16 (interleukin 16)
- IL6ST (interleukin 6 cytokine family signal transducer)
- IMPG2 (interphotoreceptor matrix proteoglycan 2)
- ITCH (itchy E3 ubiquitin protein ligase)
- KAZN (kazrin, periplakin interacting protein)
- KCND3 (potassium voltage-gated channel subfamily D member 3)
- LHCGR (luteinizing hormone/choriogonadotropin receptor)
- LMX1B (LIM homeobox transcription factor 1 beta)
- MYCBP2 (MYC binding protein 2)
- NFIB (nuclear factor I B)
- NR0B1 (nuclear receptor subfamily 0 group B member 1)
- NR0B2 (nuclear receptor subfamily 0 group B member 2)
- PLEKHH3 (pleckstrin homology, MyTH4 and FERM domain containing H3)
- POU4F2 (POU class 4 homeobox 2)
- PROS1 (protein S)
- RASA1 (RAS p21 protein activator 1)
- ZKSCAN4 (zinc finger with KRAB and SCAN domains 4)

Gene list: CPC014 A549 6H-m9948-10.0
